# CRCGN009_HEPG2_24H:K21

Organism: Homo sapiens
Source: Harmonizome dataset Carcinogenome Chemical Perturbation Carcinogenicity Signatures
Set type: small molecule perturbation
Association: gene-small molecule perturbation associations by differential expression of gene following small molecule perturbation
Measurement: gene expression by L1000 assay

(2-chloroethyl)trimethylammonium chloride 10.2 um perturbation at 24 h in HEPG2 (Carcinogenome)

Increased expression (29):
LCN2, RAB11FIP1, CASP2, AGL, GSTZ1, JADE2, CHN1, KCNK1, DCUN1D4, EGF, CORO1A, VGLL4, CEBPZ, IKZF1, CD40, CYCS, UROS, SSR3, DIPK1A, RBBP5, MYLK, CBR3, HDAC3, RRS1, DYNLT3,
TEX10, PTK2, KIF20A, EIF4EBP1

Decreased expression (27):
TLR4 GNAS TRIB3 LDHD YTHDF1 DUSP6 IDH1 CNDP2 DNM1L IARS2 PPP2R5E RNF167 HYOU1 LAP3 KDM3A RBM15B TLCD3A NRIP1 NR2F6 SNX11 FHL2 GOLT1B CD320 SLC35F2 SOAT2
PCNA HOXA11
